Gene set: IBC-293
Species: Homo sapiens
Database: Enrichr library LINCS L1000 Chem Pert Consensus Sigs
Set type: genes differentially expressed after treatment with a drug or compound
Resource: https://maayanlab.cloud/sigcom-lincs/#/Download

Up-regulated or higher (245):
AASDHPPT, ABAT, ABCA5, ABL1, ACTA1, ACTC1, AK4, AMPH, APOD, ARHGDIB, ARHGEF7, ARL6IP1, ARMCX1, ARMCX2, ARMCX6, ARPP19, ATF5, ATP2A2, ATP6V1C1, ATP8A1, BEX1, BEX4, BUB1, CA2, CAAP1,
CAB39, CADM1, CALHM2, CCNA2, CCNB2, CD36, CD58, CDC20, CDH1, CDK1, CDS1, CFHR2, CHRDL1, CKS2, CLC, CLCA2, CLIC3, CLU, CNOT4, COL4A3, CORO1C, CRABP1, CRABP2, CREB3L2, CTNND1,
CXCL12, CYP1B1, CYP2E1, CYP4B1, DAAM1, DBF4, DHDDS, DIO1, DKK1, DLK1, DNA2, DPM3, DPYD, DUSP22, EFEMP1, EFHD1, EFHD2, EFNA1, EFR3A, EIF1AY, EPB41L4B, EPHA3, EPS15, ESRP1, EXT1,
EYA1, FABP4, FAM3C, FEZ1, FGF13, FNBP1, FRZB, FST, GABRP, GALNT3, GLIPR1, GLOD4, GNPTAB, GPATCH8, GPR37, GRB14, GSE1, GSTM3, GSTT1, HAS2, HAUS3, HHEX, HMGB2, HMGN3, HOMER1,
HPRT1, HSD17B2, HSD17B6, HSPH1, IDH2, IFI44, IFI44L, IFIT1, IFIT5, IGF2BP3, IGSF3, IL17RB, IQGAP2, ISG15, ITFG1, ITIH2, KAZN, KDM5D, KLF10, KLK5, KRT23, LAMP5, LAP3, LBP, LEPR,
LGALS1, LY6E, MAN2A1, MAPK6, MCM5, MCTP1, MEIS2, MELK, MFAP1, MGP, MPZL2, MRPS28, MSANTD2, MSL2, MTERF3, MX1, MYBPC1, NAP1L3, NDN, NDUFA5, NEK2, NES, NFATC3, NID2, NPTX2,
NPY1R, NTRK2, OAS2, OLFM1, OPN3, ORC5, PBX3, PDGFC, PDLIM3, PDLIM5, PDP1, PDS5A, PEG10, PEG3, PEX2, PKIA, PLCXD1, PLK1, PLK2, PNMA8A, POLE2, PPBP, PPP1R13B, PPP1R3C, PPP2R1B,
PPP4R1, PRKCB, PRKD2, PSMD5, PTTG1, PWP1, QPRT, RAB38, RAPGEF5, RBP1, RGS4, RNASE1, RNF38, RPS4Y1, RSBN1, RSRP1, RTN1, RTN2, RUFY3, RYBP, S100A7, S100A8, S100PBP, SAP30, SCAND1,
SCGB1D2, SCGB2A2, SERPINA3, SFRP1, SHTN1, SKP2, SLC25A14, SLC2A10, SLC6A14, SLN, SMARCA1, SPTSSA, SRC, SRPK2, ST6GAL1, STC2, STK26, SUB1, SUV39H1, SYCP2, TACSTD2, TCF7L1, TFR2, TIMM9, TM4SF1,
TMEM267, TMEM38B, TMEM70, TMX4, TNC, TPBG, TRPS1, TTK, TTN, UCK2, UGCG, VSNL1, VTCN1, WASL, XYLT1, ZBTB5, ZNF217, ZNF22, ZNF589, ZW10

Down-regulated or lower (249):
DMBT1, TSPAN12, KLK3, NR4A2, CXADR, SLC44A4, VEGFA, SPARC, GPX2, CDC45, R3HDM4, RGS13, ABLIM1, SLC2A3, ABCC4, CEACAM5, P3H4, HOXB6, TUBB2B, PSMF1, TLE5, LAMB3, FYB1, KRT20, BCL2A1,
FBN2, EFEMP2, PKM, PAEP, CXCL13, GPA33, GK, KRT8, CD3D, AP1S2, STXBP2, TCL1A, HLA-B, RUBCNL, PLA2G2A, SLC25A37, ANO10, RGS1, CLTC, BEX3, TPM2, LGALS2, NCOR2, NDRG1, TFF1,
DDIT4, CCL20, CLCA1, SERPINB6, ACAT2, THAP11, IDO1, SEL1L3, TM7SF3, POU4F1, CLGN, CYBB, HLA-C, PTGS2, CDH6, HOXB7, RBKS, PRSS21, AHNAK2, KRT17, GADD45A, SLC2A5, MARCKS, TPSAB1, LGR5,
PI3, IL1B, PLS3, RGCC, LAMA5, EPCAM, PSMB8, SPON1, LEF1, CEP57, BTK, FLOT1, CDKN2A, BPHL, MSLN, CCDC86, TRH, CTTN, TREM1, PRKCA, TOX3, FAM13A, AOC1, FGFR1, ALDH3B1,
SLC26A2, IL7R, RETREG1, HLA-G, COXFA4L2, PFKFB3, LIMS1, GCNT3, SLC25A1, S100A2, PCK1, SCNN1A, ARHGEF18, HPCAL1, FADS2, ALDH5A1, SORL1, ITPR3, CREBL2, EPS8, RASA4, TSPAN8, MSRA, GSTP1, NR2F1,
CRISPLD2, SLC7A11, SLC6A8, FCGBP, SERPINA1, FOXO1, PPA1, CXCL9, SEMA3C, SPINK4, PHLDA2, WFDC2, MME, NQO2, RBCK1, REG1A, SRSF1, FOLR1, CAPN2, TAP1, CD37, TLR2, COL5A1, WFDC1, AGR2,
ABCC1, GLI2, CEMIP, COL9A2, ITGA3, NNMT, KDELR3, SEMA3F, APOLD1, DPEP1, FGF9, LTB, TSPAN3, SLC1A1, CKB, MORC4, PLLP, NPDC1, PCCA, FAM171A1, PODXL, MSMB, ATP6V1B1, ADAMTS1, SLC3A1,
ITGB4, GMDS, LYZ, EIF5A, DLD, KRT18, GTF2F1, PLAUR, MECOM, IFI27, PERP, PHF1, TMPRSS2, SLC39A8, EIF5, NDNF, SNCA, MAP7, EMX2, CCL5, PRKD1, RELB, CDKN1A, BTN3A3, SLC4A1,
COL7A1, CYB5A, ITGA6, PLSCR3, TMEM230, SLC2A1, LRP4, KLF5, PDE4D, GOLIM4, CD320, LUM, TCF7, ENO2, CHP1, GULP1, TMEM158, PGGHG, TNFRSF10B, HLA-F, SEMA5A, CXCL8, CFTR, PGAM1, MAP2K5,
PLEK2, PLPP2, PITPNC1, DHCR7, ADIRF, DENND5A, RCN1, MT1M, SOD2, CHMP4A, PCYOX1L, CD7, THBS1, FOSL2, PLCB3, ENPEP, EIF2S3, SPAG4, XPO7, SYNGR2, KPNB1, CD55, SELENBP1, RUNX1T1
